Organism: Mus musculus
Source: Enrichr library Gene Perturbations from GEO
Set type: genes differentially expressed after knockdown, knockout, mutation or overexpression of the named gene
Resource: http://www.ncbi.nlm.nih.gov/geo/

Up-regulated or higher (308):
1110035H17Rik, 2210418O10Rik, 3110070M22Rik, a, A330033J07Rik, Abcb11, Acsm1, Adam25, Adarb2, Adra2b, Adra2c, Ager, Ankrd33, Anxa4, Aoah, Apln, Apoc1, Apoh, Arf5, Asgr2, Atoh1, Atp1a3, Atp6v1b1, Atp6v1c2, Bambi,
Batf, Bco1, Bco2, Blnk, Btnl10, C4bp-ps1, C79468, Ca2, Ca5b, Cacnb1, Cacng2, Cacng3, Calb1, Camta2, Capza1b, Cpb1, Catsperg1, Cbr3, Cd19, Cd79a, Cdh22, Cdk6, Ceacam10, Chrna2, Chst11,
Cidea, Clcn6, Cldn13, Cmtm8, Cnbd2, Cnih2, Coch, Col2a1, Cox4i2, Crybb2, Crym, Cuzd1, Cyp26a1, Cyp2a5, Cyp2c55, Cysltr1, D8Wsu26e, D9Ertd26e, Dapk3, Ddx3y, Defb35, Defb9, Dglucy, Dhrs2, Dpysl2,
Dpysl4, DUSP13, Dusp15, Dynlt2a3, Dyrk1b, Dysf, Eaf2, Egr2, Eif2s3y, Epb41l1, Epm2aip1, Epor, F630007L15Rik, Fam110a, Fam181b, Fam98c, Fbln2, Fbp1, Fcamr, Foxj1, Fpgs, Fpr2, Fxyd7, Fzd9, Galc,
Gbp6, Gdf9, Gm10997, Gm14326, Gm1971, Gm6277, Gm9798, Gpr65, Gsdma, Gss, Gstm6, Guca2b, H1f10, H2-T11-ps, H2ac25, H2aj, H3c4, H4c1, Hgfac, Hspa1l, Hspbp1, Id1, Ier5l, Ifi47, Ifna4,
Igk-V21, Il15, Il17rc, Il36a, Impdh1, Ino80b, Irgm2, Itgb4, Josd2, Kazn, Kcna5, Kcnab1, Kdm5d, Klc2, Klhl36, Krt4, Krt75, Lcat, Lce1a2, Lce1f, Leng8, Lgals4, Lgals7, Lhx4, Lingo1,
Lipf, Lmo2, Lpar3, Lrrc49, Ltc4s, Mad1l1, Gck, Gckr, Masp2, Mast1, Mbd3, Mcf2, Meig1, Mgl2, Mir425, Mpst, Mrgprh, Mrps12, Ms4a2, Mtfp1, Mup4, Musk, Mybpc3, Mylip, Myo7a,
Myo7b, Naip5, NAT6, Ncf4, Nhej1, Nkg7, Nmnat3, Nobox, Nptx2, Npy, Nr1d1, Ear2, Nrg3, Oit3, Optc, Id3, Os9, Palm, Pcdh1, Pcdhb2, Pcdhb9, Pcsk1n, Pcsk4, Pctp, Pde1c,
Pde6h, Pdzph1, Peak1, Phex, Pigt, Pilrb1, Pitx3, Pla2g2c, Pls1, Pmf1, Pop4, Ppard, Ppp1r14a, Prg2, Prkcg, Prl3d2, Prl6a1, Psors1c2, Ptms, Ptpn20, Pvalb, Rabac1, Rel, Rgs20, Rhox2a,
Cck, Rph3a, Rprm, Saxo4, Scd3, Sec14l2, Serpina3n, Serpind1, Setd7, Sh3gl3, Shkbp1, Siglece, Slc15a2, Slc1a6, Slc23a3, Slc25a42, Slc35f4, Slc47a1, Slc5a8, Slc6a3, Slc6a9, Slc7a11, Snai1, Snx11, Stag3,
Stxbp2, Sytl3, Tas1r2, Tbx2, Tbx3, Tc2n, Tcp10a, Tfpi2, Tgfb1, Tgtp1, Th, Timm8a2, Timp4, Tkfc, Tm4sf5, Tmed8, Tmem121, Tmem71, Tnfrsf13c, Tomm40, Tpgs1, Trim12a, Trim6, Tssk6, Tubd1,
Tulp1, Ube2m, Ucn2, Upb1, Ush1c, Usp27x, Usp9y, Uts2r, Uty, Vars1, Vav1, Vax2, Vmn1r51, Vmn2r129, Vps72, Vtn, Vwa8, Wfdc21, Wfikkn1, Wnt16, Xlr4c, Xylt2, Ybx2, Zbtb12, Zbtb3,
Zc3h12a, Zfp287, Zfp369, Zfp385a, Zfp428, Zfp652, Zfp771, Zp3

Down-regulated or lower (292):
Hs6st2, Mmp20, Hoxd8, Jph1, Plekhb1, Col9a1, Rictor, Aox3, Usp18, Gm15085, Tbata, Unc5c, Dnajc18, Pate6, Angptl7, Acot3, Klk1b24, Cd99l2, Ca3, Sh3pxd2a, 2810040C05Rik, Pde6g, Slamf8, Anxa13, Eif1ad6,
B3galt2, LOC100043315, Lect2, Hoxb1, Cd55, Gng13, Cfh, Vmn1r14, Lct, Sack1f, Sva, Vmn1r148, Rnf144b, C77405, Gm20747, Nmur1, Slc22a4, Tex18, Gm2223, D1Ertd83e, Prl3d1, Rpl31-ps1, Defa5, Sox7, Eif2ak2,
Dixdc1, Il18rap, Catsper2, St3gal6, Aldh1a3, Csf2ra, Muc15, Rhbdl3, Tor4a, Samt4, Mapre1, Pcdh15, D6Ertd160e, Zfp759, 6720475J19Rik, C77691, Psg28, Ccnb1ip1, Fbxw14, H2-T24, Enam, AA414903, Cyp2j13, BC053393, Rab38,
Mcpt-ps1, Cdh17, Rasa2, Cep250, Tsga13, Agr3, Dnajb13, Plppr4, Smoc1, Dnajc5b, Prl2c2, 2700079J08Rik, H2bc23, Inhbe, Nrl, Dema1, Zfp352, C77609, Cd163, Slc34a2, Cnr2, Csn1s2b, Igfbp1, Prol1, Chrdl2,
Gdpd3, Xkr6, Gjd4, Prl3a1, Mucl1, Tmem87a, Reg4, Mpo, Stk10, Pou3f2, Hspa1a, E430024C06RIK, Cldn16, Adam34, Pip4k2b, Zfp493, Hjurp, Chic1, Dmrtb1, Derl3, Zbtb37, Cd207, Synpr, Opn1sw, Gjd2os,
Folh1, Has3, Dlc1, Fgf23, Serpinb6b, C80171, Rprd1b, Etv5, Sgtb, Pbld2, F11, Il12a, Cylc1, Mov10l1, Slc22a30, Prl8a9, Cltrn, Ctse, Ppara, Csn3, Krt20, Asb14, Kcnj3, Padi3, Pkhd1l1,
Cacnb4, Cd96, Gm20777, Ptcra, Deptor, C77068, Gad2, Ppp3r1, Gzmf, Cyp2f2, Hkdc1, D2Ertd63e, Ugt2b37, C76472, Slc5a4a, 1700023D09Rik, Gmfg, Kcna7, 1200015M12Rik, Fmo4, H4c8, Clec4d, Defb11, Vmn1r172, C77815,
Xist, Nebl, AA408396, Tnfrsf8, C79246, Fshb, Slc22a29, Trim30d, BC001981, Cenpe, Gm14632, Acox2, Hesx1, Sprr2a2, Sh2d1a, Gm10409, Mucl2, C79329, Drd2, Abhd3, Cst6, Enpp4, Il11, Cntn4, Kif5c,
Gsta1, Fancc, Prl2c3, Hoxc8, Bmpr1b, C80068, Orm2, Fgf7, Slc7a12, Csprs, Prp2, 4930520O04Rik, D18ERTD232E, Aass, Loricrin, Nanog, Pwwp4a, Arhgap29, A930012O16Rik, Rpl17, Tdo2, DXErtd242e, Adad1, Acox3, Upk3b, Igk-V1,
Tmigd1, Spp2, Pmaip1, Glipr1, Myf5, Astn2, Rpp25, Bpifb5, Hebp1, C79130, Eqtn, Ptgr3, Ces2c, Nr2e3, Pkhd1, Il13ra2, Hsd3b4, Ankrd48, Irak1bp1, Reg3g, Erg, 1700091H14Rik, Gabrp, Moxd1, Ms4a1,
Plcg1, D10Wsu159e, Gp5, LOC102633825, A230006K03Rik, Psg23, Slc39a14, Carf, Slc2a2, Hormad1, Xrn2, Lbx1, Ahr, Bltp2, Slc22a22, Epcip, Upk3a, Polr3gl, Npy2r, Cphx1, Usp17la, Krt32, Ccm2l, 2610528J11Rik, Slamf7,
Slc2a9, Gbgt1, Pcdh8, Hao1, Steap1, Tlr1, Spic, Cd14, Il18r1, Rspo2, Arg1, Krtap9-22, Mup7, Pcdhb16, Areg, 1700097N02Rik

Gene list: Vax2 KO mouse GSE19626 sample 2369
Study: GSE19626
